Organism: Homo sapiens
Source: Enrichr library LINCS L1000 Chem Pert Consensus Sigs
Set type: genes differentially expressed after treatment with a drug or compound
Resource: https://maayanlab.cloud/sigcom-lincs/#/Download

Up-regulated or higher (244):
CCNB1, GALNT3, TCFL5, PURA, ASPN, CCNA2, SVIL, PLA2G4A, ARG2, PBK, CCL20, MYBL1, RNF128, ABAT, DSG2, IFI44L, MAGEA4, DLG1, IL32, DEFB1, FANCI, RFC5, USP7, HLA-DQA1, C1QB,
IARS2, LYZ, ABCG1, RFC3, PFN2, CAV2, ALDH18A1, FASTKD3, C1QA, UCP2, FKBP11, PFKL, APOO, CCL2, ISG15, RSAD2, METTL5, CDKN3, RHOD, SLC6A8, SLC39A14, TMEM259, MT1M, PHKA1, SETD5,
PTER, PRC1, CXCL1, ITGA6, PIEZO1, AMDHD2, NCOR2, PTGES2, RIOX2, MAGEA12, MCM10, USP13, LRIG1, EXOSC8, CDCA4, VPS72, POLD2, CD40, KIF18B, ARL4A, COL6A2, TFRC, NKX3-1, CBX6, APBB2,
G0S2, SRM, GEMIN4, CPVL, PSAT1, YME1L1, TRIP13, PARP12, DNAJA3, B3GALNT1, MRPL12, PDGFC, CTSZ, FERMT2, SMAD1, COL6A1, LOXL1, CAPN2, OAS3, TRIM14, DKC1, THAP12, ACTN1, PUS7, MAGEA1,
CDCP1, HPCAL1, NAB1, MICAL2, SMC1A, BST2, CD93, CXCL11, NGRN, RPA3, CD3D, PYCR1, PRIM1, CKS1B, HSPA8, IGFBP1, TSEN2, MRTFB, ASS1, MAK16, HLA-DQB1, CDC7, ATAD2, NXN, ADA2,
EIF1AX, IFRD2, UBE2S, TMPRSS3, TIAM1, ARHGAP29, CDC45, MXRA5, RACGAP1, ABCC4, CFD, ZDHHC4, MNDA, TYMP, CP, IFIT1, SDC3, MGAT4B, PLTP, HACD3, ESPL1, TTLL12, CCDC86, DAXX, FAH,
ITGA3, SNX10, CFB, PPP1R14B, CEP55, SLC6A14, GUCY1A1, F13A1, CDC42, WSB2, CRIP2, NOL11, HIC2, LYPD1, CHI3L2, BMI1, PLAAT1, ME2, DENND1B, SLC7A5, CNOT4, SERPING1, AGPAT5, KPNB1, GAS6,
ODC1, LAMP3, SPARCL1, TACC3, RRS1, LMO4, LTBP3, FLNA, TNS3, BAG2, PLCB3, GNA11, CXCL13, SKP2, LEF1, CHN1, SMCO4, TDO2, RANBP1, SOX9, ALOX5, MEX3D, MBOAT7, KRT18, NFIB,
NMU, COL15A1, TAP1, WTAP, KLHL23, CCL8, EFR3A, CBS, FGFR2, CXCL9, CXCL10, HDHD5, ANPEP, NPM3, RAD51C, REG3A, CKAP2, FGL2, SLC1A3, WDR3, MAGEA6, CCL13, ASNS, MAGEA3, HAMP,
LSM5, PFKP, NPTX2, MAMLD1, CPE, RBP1, HMGCS1, CCL19, MAOB, PLK1, SAC3D1, CLGN, PROM1, DLG5, CCR2, SST, STC1, CCL18, PRKACB

Down-regulated or lower (247):
ABCA8 ABCB1 ABCC5 ACSM3 ACTA2 ADH5 AGTR1 AKIRIN1 ALCAM ALDH1A1 ANG ANO3 ANXA2 APOD ATF3 ATP10D ATP1B3 ATP6V0E1 ATP6V1H ATP8A1 ATP8B1 B4GALT4 BDH2 BICC1 BIN1
BLNK BNIP3L BPIFA1 BTG1 CA12 CALB1 CALCA CAMK2B CAPN3 CCN2 CCNL1 CD74 CDH11 CDKN1A CEACAM1 CEACAM5 CEACAM6 CEACAM7 CEMIP CES1 CGA CIAO3 CLEC11A CLIC3 COG7
COX4I1 CPM CRISP3 CRYAB CRYM CST1 CSTA CXCL12 CXCL14 CXCL2 CYP27A1 DAB2 DCPH1 DDX3Y DDX5 DHRS3 DIPK1A DNAJB14 DNAJB2 DUSP1 DUSP2 DUSP6 E2F2 EAF2 EDN3
EEF1D EGR2 EHD3 EIF1AY EIF3F ELF3 EMP1 EMX2 ENPP1 ESR1 EYA2 FABP4 FBLN5 FBN2 FBP1 FCGBP FCGRT FGF1 FOSB GABARAPL1 GABARAPL2 GABRP GAPDH GNA14 GPR137B
GPRC5A HDAC1 HMOX1 HOPX HOXB2 HSBP1 HSPA2 ID3 ID4 IER2 IER5 IGFBP6 ISG20 JMJD1C JMJD6 KCNE4 KDM5D KDSR KLF2 KLF6 KLF9 KLHL24 KRT13 KRT15 KRT5
KRT6A KYNU LAMB1 LAMP5 LDB2 LEFTY1 LGMN LPAR1 LSM1 LYVE1 MAFF MANBA MAP1LC3B MAP2K6 MAP7 MARCKSL1 MCL1 MFAP3L MGLL MIA MLLT3 MMP19 MSX1 MUC5B MYO15B
NEU1 NOP53 NOX1 NPC2 NPIPB3 NR1H2 NR4A1 NTRK2 NTS NUDT9 OXA1L PAMR1 PAPSS2 PAQR6 PDGFD PECR PENK PFKFB3 PHLDA1 PIK3IP1 PLA1A PLCB4 PLIN2 PLIN3 PLLP
PLPP3 PPM1B PPP1R15A PPP1R16B PRDX1 PTGIS RABAC1 RASSF2 RFTN1 RGS13 RPL13A RPS25 RPS4Y1 RPS8 RPS9 S100A6 S100P SALL1 SAT1 SCGB1D2 SCGB2A1 SCGB2A2 SCNN1A SCNN1B SELENOP
SERPINB2 SFRP4 SGK1 SIRT3 SLC16A4 SLC17A3 SLC2A10 SLC2A3 SLC47A1 SNAP25 SRPX SVEP1 SWAP70 SYT1 TACC1 TALDO1 TCN1 TCTA TFF3 TGFBR2 THBS1 THBS2 TIMP3 TIPARP TLE4
TLR4 TP53I3 TPM2 TRAPPC3 TSC22D3 TUBA1A TXN UGT2B28 UPK1B VLDLR VPREB1 WIF1 WIPI1 WWP1 XYLT1 YPEL5 ZDHHC13 ZFP36 ZMAT3 ZNF160 ZNF274 ZNF721

Gene list: Naringenin
